CRCGN014_HEPG2_3H:C05
Homo sapiens, Harmonizome dataset Carcinogenome Chemical Perturbation Carcinogenicity Signatures

1,1,1-trichloroethane, technical grade 39.0 um perturbation at 3 h in HEPG2 (Carcinogenome)

Set type: small molecule perturbation
Association: gene-small molecule perturbation associations by differential expression of gene following small molecule perturbation
Measurement: gene expression by L1000 assay

Increased expression (32):
- GSTZ1 (glutathione S-transferase zeta 1)
- NUDT9 (nudix hydrolase 9)
- CXCL2 (C-X-C motif chemokine ligand 2)
- BACE2 (beta-secretase 2)
- P4HTM (prolyl 4-hydroxylase, transmembrane)
- GATA3 (GATA binding protein 3)
- PEX11A (peroxisomal biogenesis factor 11 alpha)
- CYCS (cytochrome c, somatic)
- MAP7 (microtubule associated protein 7)
- RRS1 (regulator of ribosome synthesis 1)
- HLA-DRA (major histocompatibility complex, class II, DR alpha)
- SCCPDH (saccharopine dehydrogenase (putative))
- MAST2 (microtubule associated serine/threonine kinase 2)
- KIF14 (kinesin family member 14)
- EGF (epidermal growth factor)
- NPY1R (neuropeptide Y receptor Y1)
- MYBL2 (MYB proto-oncogene like 2)
- SAA2 (serum amyloid A2)
- ANO1 (anoctamin 1)
- JADE2 (jade family PHD finger 2)
- NOTCH1 (notch receptor 1)
- TSPAN6 (tetraspanin 6)
- DNAJB2 (DnaJ heat shock protein family (Hsp40) member B2)
- CPVL (carboxypeptidase vitellogenic like)
- NOVA1 (NOVA alternative splicing regulator 1)
- CSK (C-terminal Src kinase)
- KLHL9 (kelch like family member 9)
- WASF3 (WASP family member 3)
- ERO1A (endoplasmic reticulum oxidoreductase 1 alpha)
- MEST (mesoderm specific transcript)
- NSDHL (NAD(P) dependent 3-beta-hydroxysteroid dehydrogenase NSDHL)
- HSD11B2 (hydroxysteroid 11-beta dehydrogenase 2)

Decreased expression (23):
DNM1L, ZNF586, OXA1L, HACD3, TARBP1, CCNB2, IARS2, PRPF4, TRIB3, WASHC4, PKIG, GNAS, HMGCS1, MAPK13, TM9SF3, HSPA8, YARS2, SLC25A6, RPL35, HLA-DMA, CCNH, NUSAP1, RPL10A
